Organism: Rattus norvegicus
Source: Enrichr library DrugMatrix
Set type: genes differentially expressed in rat or human cells and tissues after a compound
Resource: https://ntp.niehs.nih.gov/drugmatrix/

Up-regulated or higher (323):
Trak2, Tuba1b, Cic, Tomm22, Afg3l2, RGD1564906, Lage3, Slc48a1, Copb2, Larp4b, Mrfap1, Cd2bp2, Prps1, Ptpn6, Arf5, Rsad2, Ldhb, Icam2, Fbxo7, Flna, Mybl2, Urod, Hmbs, Smc3, Samd9,
Mcm5, Micos10, Tln1, Etnk1, Tacc3, Lamtor3, Sult1c2a, Txn1, Ibsp, Kcnn4, Sdhb, Jchain, Lat, Bsg, Mdc1, Alad, Tmpo, Usp5, Sbk1, Col18a1, Mier1, Timm13, Abcb10, Trim28, Memo1,
St3gal6, Clk4, Gstp1, Psme1, Incenp, Bcas2, Ndufb11, Hprt1, Pycr2, Copz1, Mon1b, Tyrobp, Hmgb2, Rbbp7, Fem1b, Jak3, Dynll1, Oas1k, Lck, Grn, Myh9, Anp32e, Rpl32, Cxcl11, Grpr,
Dazap1, Pop7, Atp5mc3, Rexo2, Bri3, Cnp, Ckap5, Eef1b2, Fbxo9, Eln, Ucp2, Il2rg, Arhgdib, Copa, C1qc, Cnot2, Gata1, Wsb2, Esd, Als2cl, Dusp7, Prdx2, Sdf2l1, Fcna, Hmox1,
Slc7a1, Il2rb, Selenof, Acta2, Rgs12, Cks2, Gypc, Mthfd2, Dctpp1, Exosc5, Mmp14, Fbxo11, Angel2, Amfr, Chd4, Psmd13, Mki67, Plac8, Marcksl1, Psma4, Larp1, Lsp1, Pck2, Trim3, Lgals3bp,
Fgl2, Rpia, Rnf7, Dnpep, Hmgn3, Usp18, Isyna1, Smco4, Smpd1, Coro7, Tmem141, Wscd1, Mta2, Ifngr1, Psmb10, Mutyh, Rps3a, LOC366772, HIST1H4B, Sgcb, Cux1-ps1, Ncaph2, Btg2, Eif3h, Ncoa1,
Sf3b2, Gmppa, Cdca4, Papss1, Ctdsp1, Ccng1, Rps19, Gpcpd1, Ndufb5, Tubb5, Rpl29, Ergic1, Ctsh, Racgap1, Spcs3, Fth1, Triobp, Katnbl1, Ddx54, R3hcc1, Kat2b, Ctbp1, Bckdk, Pfdn1, Tubb4b,
Slc16a1, Ctss, Polr1h, Nup210, Sec31a, Nedd4l, St3gal5, Rpl23, Rpl12, Lsm14a, Asic3, Gabarap, Cope, Hbs1l, Cdkn2c, Rps7-ps20, Prg2, Impact, Cops4, Nploc4, Btf3, Rps20, Haus4, Selenbp1, Entrep3,
Psme3ip1, Faap24, Hypk, Chmp5, Eif4ebp1, Irf7, Asns, Sod1, Nxt1, Cyp4f6, Ppa1, Cyb5a, Fcf1, Cd5, Atp5mc2, Mpst, Fam120a, Ldhal1, Pola2, Nedd8, Tmed10, Ncln, Mxd4, Pnp, Emb,
Rack1, Tap1, Cblb, Tmem14c, Ifrd2, Rsl1d1, Srm, LOC685548, Limk1, Ddx42, Serpina3m, Pum2, Hcfc1r1, Ap2m1, Rom1, Polr2f, RGD1563521, Hk1, S100a9, Dhrs11, Minpp1, Rps6, Cul5, Wdr83os, Pcna,
Ppp1r9b, Hrk, Stard7, Cltc, Acly, Adgre5, Gar1, Fam117a, Tfrc, Ppp1r13b, Polr2i, C18h18orf32, Pdlim3, Mknk1, Sdcbp, Dut, Ccna2, Ddx39a, Prkag1, Cdc45, Pan3, Hnrnpm, Cdk1, Prc1, Rps11,
Prph, Syvn1, Med24, Lrpap1, Ypel4, Arhgef3, Dlgap5, Gpr4, Sf3b3, Clns1a, Tcf7, Sstr3, Glul, Ube2b, Guk1, Ran, Xpo7, Bcr, Fn3k, Arl6ip5, Snx3, Slpi, Pnrc2, Eif4a1, Pip5k1b,
Fcgr3a, Sdf4, Prr13, Ptcd3, Kel, Eif2s3, Fermt3, Glyr1, Hipk1, LOC120101643, Pgam1, Taldo1, Luc7l2, Usp7, Mogs, LOC685020, Ubr4, Rrm1, Arfgef1, Alas2, Klf4, Irf9, Ltn1

Down-regulated or lower (277):
Atp2b1, Psma5, Hspa5, Tmed7, Tmem50a, Uhrf2, Ghdc, Cd48, Samm50, Acp5, Rpl39, Vcam1, Col6a3, C1h19orf12, Zfp36, Ets1, Anxa5, Dnase1l3, Capg, Mfge8, Ppp3ca, Csde1, Abi3bp, Tbca, Atp5f1c,
Lsm5, Cd63, Tpt1, Cyb561a3, Bpgm, Cr1l, Hnrnpk, Ccl6, Trim27, Hemgn, Marf1, Zc3h15-ps3, Itpa, Bnip2, Igfbp3, Dhrs1, Tsc22d4, Pxylp1, Trappc2, HIAT1, Msl1, Hspe1, Hrg, Foxa3, Alpk3,
Ndufa5, Acaa2, RT1-Da, Inhbe, Rnpep, Sft2d1, Selenow, Vapb, Akap17a, Fen1, Cxxc5, Atg16l1, Txnip, Smap2, Mmp2, Col6a1, Nptxr, Rragd, Fcmr, Gpr21, Hip1, Ptpn18, Tnf, Mrps5, Utp3,
Tagln, Ddx6, Ttyh3, Tspan3, Ip6k1, Zfp36l1, Prkci, Clta, Pianp, Cdipt, Pkib, Nsun2, Cd53, Vom2r40, Snw1, Gda, Sparc, Mgat3, Ece1, Tpm2, Utp4, Dapk1, Pdp1, Plrg1, Calm2,
Tacr1, Lrg1, Calm3, Selenop, Rps17, Clec4a3, Pecr, Cdh1, Zeb1, Prdx1, Trim5, Rnf10, Tpm4, Dnaja2, Dstn, Srgn, Gpnmb, Pole4, Pum3, C1qa, Rnps1, Rarres2, Pts, Vim, Alox15,
Slco2b1, Arrb2, Npm1, Rrp1, Cdc50a, Snx11, Rbp1, Tmod1, Psmc2, Abca8a, Npy, Eif2s1, Tnfrsf1a, Trir, Snrnp27, Psmb4, Ybx3, Orai1, LOC100125365, Spop, Ptprj, Stat2, Fos, Rbm25l1, Tmem43,
Sec11a, Acd, Gdi2, Il16, Rab24, Crmp1, Capn15, Mtarc2, Abcb11, Mtpn, Acyp1, Sypl1, Mpp1, Nnt, Ier2, Gsta2, Ebf1, Myadm, Ampd2, Msl2, Taf5l1, Vegfa, Tmcc2, Slc38a2, Tcf4,
Clcn1, Ankrd13c, Ldha, Dennd4b, Axin1, Fcgrt, Pyroxd2, Lig4, Rpl10a, Eif5, Tagln2, Gldc, Dus1l, Mtrf1l, Rbm39, Rpp14, Ehd2, Nprl3, Use1, Tcof1, Rpl10, Slc40a1, Sfr1, Atp5mc1, Ptprc,
Ltbp4, RGD1561181, Ppm1a, Eif2s2, Pklr, Fzd5, Mgmt, Cxxc4, Pabir1, Rps15, Carhsp1, Zfx, Cxcl12, Khk, Tcp1, Sub1, Smad5, Hmga2, LOC641523, Marcks, Tor1b, Cotl1, Pcolce, Tmed9, Rbm3,
Clic2, S100a4, Rac1, Cd40, Gtf2h2, Cd37, Kansl2, Cfl1, Adora3, Kcna2, Sfmbt1, Jtb, Rab11a, Ybx1, Mgp, Glod5, Ptpa, Pgk1, Anxa1, Phf2, Prkd2, Med1, Fbxl5, Rasa3, Mcm4,
Psma1, C1qbp, Arl5c, Add3, Eef2, Serbp1, Fnbp4, Rps10, Dohh, Lhfpl6, Cisd1, Gstt3, Raly, Thada, Rab29, Selenoh, Popdc2, Rnase4, Scn4a, Gpr88, Osgep, Fgfr2, C1h9orf40, Itm2c, Cd74,
Sptbn1, RT1-DMb

Gene list: Acyclovir-330 mg/kg in Saline-Rat-Spleen-3d
